Organism: Homo sapiens
Source: Enrichr library LINCS L1000 Chem Pert
Set type: genes differentially expressed after treatment with a drug or compound
Resource: https://clue.io/

Up-regulated or higher (81):
ACTA2, AHNAK2, AKAP8L, AKR1C3, ANGPT1, ANXA4, APOD, BAX, BCL6, BTG2, C1R, C1RL, C6orf62, CCNG1, CDKN1A, CES2, CIAO3, COQ8A, CTSK, DDB2, DEPTOR, EFNA1, FAS, FDXR, GAS6,
GDF15, GPNMB, GPX2, H1-2, H2AC6, H2BC12, H2BC12L, H2BC5, HLA-DRA, HLA-DRB1, HSPB8, IFI6, IFITM1, IGFBP6, ISG15, ITGAV, MAP7, MME, MTSS1, NEAT1, NNMT, NRCAM, ORAI3, PBXIP1, PDCD4,
PHLDA3, PLEKHB1, PRUNE2, PTGER4, PTPRO, PYCARD, RETREG1, RNASET2, RPS27L, SCRG1, SERPINF1, SESN1, SLC26A2, SLC4A4, SLC6A8, SP110, SPOCK1, SULF1, SULT1A1, TFPI, THBS2, TIGAR, TMEM47, TMT1A, TNFRSF10B,
TP53TG1, TPP1, TRIM22, VCAN, ZMAT3, ZNF91

Down-regulated or lower (98):
NUSAP1, PBK, MAD2L1, RAD51AP1, ANXA3, MCM2, BIRC5, TIMELESS, NEIL3, PCLAF, APOBEC3B, FEN1, CENPA, CCNA2, CCNE2, CCNF, MKI67, APP, NCAPG, USP1, CENPN, TSPAN8, TACSTD2, SLC43A3, RACGAP1,
AURKA, TARP, CHEK1, MCM10, LTF, GINS1, ATAD2, HJURP, SCGB2A2, MELK, TTK, CENPU, UBE2C, MYBL2, STIL, KIF4A, DKK1, SMS, KIF15, RFC2, KIF11, TPM4, FBXO5, EIF4EBP1, HMGB2,
ZWINT, TUBB, GPC3, ZDHHC6, GINS2, DBF4, RFC4, BRCA1, CDK1, RAD51, ASAP2, TRIP13, TM4SF1, CTNNAL1, TK1, PODXL, MCM3, RFC3, FOXM1, DCK, DLGAP5, MCM7, PRC1, MCM6, CDKN3,
ECT2, CEP55, EZH2, RFC5, IGFBP3, NCAPH, DTL, SHCBP1, MCM4, CDC6, CDC25A, KRT7, H2AZ1, STMN1, AURKB, KIF18B, ANP32E, RRM2, NSD2, FANCI, DONSON, SPAG5, PLK4

Gene set: LJP005 A375 24H-foretinib-0.37
